Organism: Homo sapiens
Source: Enrichr library LINCS L1000 Chem Pert
Set type: genes differentially expressed after treatment with a drug or compound
Resource: https://clue.io/

Up-regulated or higher (60):
AAGAB, ABCC6, ADH5, ADRA2A, AFF1, AMDHD2, APBB2, APMAP, ARFGAP2, ARFIP1, ARID5B, ATP11B, ATP2B1, ATP2B2, BACE2, BAG4, BBX, BTG3, C5, CACNA1D, CAPN10, CCDC144A, CD74, CD84, CENPM,
CMAS, CPS1, CSNK2A1, CXCL10, CYP2D6, DAP, DBP, DDIT4, DIMT1, DYNLL1, ERG, FRZB, GPR161, GSTZ1, HEXA, ICAM1, IFNA2, ITGA2B, LGI1, LSM14A, MARS1, MNAT1, NOL3, NPRL3, NR3C1,
PAK6, PLS1, PSMD9, REG1CP, RETREG2, RGS5, SEC61A2, SORBS3, TRAPPC6A, ZNF586

Down-regulated or lower (53):
- AKT1 (AKT serine/threonine kinase 1)
- ARHGEF4 (Rho guanine nucleotide exchange factor 4)
- ATG12 (autophagy related 12)
- ATP8B2 (ATPase phospholipid transporting 8B2)
- ATXN10 (ataxin 10)
- B4GALT4 (beta-1,4-galactosyltransferase 4)
- C2orf68 (chromosome 2 open reading frame 68)
- CDKN2D (cyclin dependent kinase inhibitor 2D)
- CEP104 (centrosomal protein 104)
- COLGALT2 (collagen beta(1-O)galactosyltransferase 2)
- COX7A2 (cytochrome c oxidase subunit 7A2)
- DDR2 (discoidin domain receptor tyrosine kinase 2)
- EBLN2 (endogenous Bornavirus like nucleoprotein 2)
- ECPAS (Ecm29 proteasome adaptor and scaffold)
- FAM50A (family with sequence similarity 50 member A)
- FKBP4 (FKBP prolyl isomerase 4)
- GABRE (gamma-aminobutyric acid type A receptor subunit epsilon)
- GM2A (ganglioside GM2 activator)
- HLA-DRA (major histocompatibility complex, class II, DR alpha)
- HTR3A (5-hydroxytryptamine receptor 3A)
- IFRD1 (interferon related developmental regulator 1)
- IL27RA (interleukin 27 receptor subunit alpha)
- INPP5B (inositol polyphosphate-5-phosphatase B)
- IREB2 (iron responsive element binding protein 2)
- KANSL1L (KAT8 regulatory NSL complex subunit 1 like)
- LHX1 (LIM homeobox 1)
- LIMK2 (LIM domain kinase 2)
- MVB12B (multivesicular body subunit 12B)
- NAV2 (neuron navigator 2)
- NPAS2 (neuronal PAS domain protein 2)
- NPM1 (nucleophosmin 1)
- NRG1 (neuregulin 1)
- PAGR1 (PAXIP1 associated glutamate rich protein 1)
- PIK3R4 (phosphoinositide-3-kinase regulatory subunit 4)
- PLEKHH3 (pleckstrin homology, MyTH4 and FERM domain containing H3)
- PPP1CA (protein phosphatase 1 catalytic subunit alpha)
- PRPF18 (pre-mRNA processing factor 18)
- PRR14 (proline rich 14)
- PSMG1 (proteasome assembly chaperone 1)
- RAP2A (RAP2A, member of RAS oncogene family)
- RBM6 (RNA binding motif protein 6)
- SHB (SH2 domain containing adaptor protein B)
- SMNDC1 (survival motor neuron domain containing 1)
- SPTAN1 (spectrin alpha, non-erythrocytic 1)
- SYNRG (synergin gamma)
- TAF6 (TATA-box binding protein associated factor 6)
- TFCP2 (transcription factor CP2)
- TGM1 (transglutaminase 1)
- TMEM161A (transmembrane protein 161A)
- TNIP1 (TNFAIP3 interacting protein 1)
- UCP3 (uncoupling protein 3)
- ZNF148 (zinc finger protein 148)
- ZNF629 (zinc finger protein 629)

Gene list: CPC020 VCAP 6H-carbamazepine-10.0
